# TP53 KD HUMAN GSE1676 CREEDSID GENE 1784 UP

Organism: Homo sapiens
Source: ChEA3 benchmark signatures
Content: genes that go up after a single transcription factor is knocked out, knocked down or overexpressed (GEO study)

Genes (393):
AARS1, ACLY, ACP1, ACTB, ACTR2, ACTR3, AHCY, AHSA1, AK2, AKR1B1, ALDOA, ANP32A, AP2M1, AP2S1, APEX1, APRT, ARF1, ARF4, ARL2BP, ARPC1A, ARPC5, ARPC5L, ATF4, ATIC, ATP1B3,
ATP2A2, ATP5F1A, ATP5F1B, ATP5MC3, ATP5MF, ATP5PF, ATP5PO, ATP6V1G1, ATXN10, BAG1, BAG6, BANF1, BASP1, BTBD1, BTBD2, BUD23, C1QBP, CALM2, CAPNS1, CCNC, CCND2, CCT2, CCT3, CCT4, CCT7,
CCT8, CDC20, CDH2, CDK4, CFL1, CKB, CLIC4, CLNS1A, CLTA, CNBP, CNIH1, CNOT7, COCH, COPB2, COPS2, COPS3, CORO1C, COX4I1, COX5A, COX5B, COX6B1, COX7B, CSDE1, CSE1L, CSNK2A1,
CYCS, DAD1, DCTN3, DDOST, DDX21, DHCR7, DHX15, DHX9, DNAJA1, DNAJB1, DPYSL2, DYNLL1, DYRK1A, EID1, EIF2S2, EIF2S3, EIF3CL, EIF3H, EIF3I, EIF3K, EIF4A1, EIF4G2, EIF4H, ELAVL1, ELOB,
ELP1, EMC8, ENO1, ERH, ETF1, EXOSC2, FDFT1, FDPS, FHL1, FKBP3, FUS, FYN, G3BP1, GABARAPL2, GAPDH, GCSHP5, GEMIN4, GINS2, GLO1, GMFB, GMPS, GNAI3, GNB1, GNG10, GNL3,
GNPAT, GOLPH3, GOT2, GPX4, GRHPR, GRSF1, H1-10, H2AZ1, H2BC12, H2BC12L, H3-3B, H3P6, H4C3, HBS1L, HDAC2, HIF1A, HMGB1, HMGCS1, HMGN1, HNRNPA1, HNRNPA3, HNRNPD, HNRNPDL, HNRNPK, HNRNPM,
HNRNPU, HSBP1, HSD17B10, HSP90AA1, HSP90AB1, HSPA8, HSPA9, HSPD1, HSPE1, HSPH1, HUWE1, IARS1, IDH1, IDI1, ILF2, IMPDH2, ITM2B, JPT1, KARS1, LARP1, LBR, LDHA, LDHB, LSM3, LSM4,
LSM7, LSS, LTA4H, MAGED1, MAGED2, MAP2K2, MAPRE1, MARCKS, MARCKSL1, MATR3, MCM2, MCM3, MCM6, MDH2, MIF, MMP15, MORF4, MORF4L1, MRPL3, MSMO1, MT2A, MTHFD1, MXRA7, NAE1, NDUFA8,
NDUFAB1, NDUFB11, NDUFB4, NDUFB6, NDUFS6, NDUFV2, NEDD8, NGRN, NME1, NME1-NME2, NOP56, NUCLEOLIN, NUTF2, ODC1, PABPC1, PABPC3, PAICS, PARP1, PCBP1, PCNP, PDCD6IP, PDHA1, PDHB, PEF1, PFDN5,
PFN2, PGD, PGK1, PHB1, PHB2, PHGDH, PIN4, PKM, PNMA2, POLR1D, POLR2E, POLR3K, PPIB, PPP1CC, PPP2R2A, PRDX1, PRDX2, PRDX6, PRMT1, PRMT5, PRPF19, PSIP1, PSMA2, PSMA3, PSMB1,
PSMB3, PSMB5, PSMB7, PSMD14, PSMD2, PSMD7, PSMD8, PTGES3, QARS, RAB11A, RAB5A, RAB8A, RAD23B, RAN, RANBP1, RBBP4, RBM39, RBM4, RBMX, RBX1, RHOA, RHOB, RNH1, RNPS1, RPL12,
RPL13, RPL14, RPL15, RPL18AP3, RPL21, RPL23, RPL24, RPL29, RPL32, RPL34, RPL35, RPL36, RPL36A, RPL36AL, RPL5, RPL7A, RPL9, RPLP0, RPS11, RPS14, RPS15, RPS15A, RPS16, RPS29, RPS6,
RPS7, RPS8, RPS9, RRAGA, RTCA, RTL8C, RUVBL1, SAP18, SCD, SEC13, SEC61B, SELENOT, SEM1, SEPTIN2, SEPTIN9, SET, SF1, SF3B3, SINHCAF, SLC25A3, SLC38A2, SMC4, SNRNP40, SNRPB, SNRPD2,
SNRPE, SNRPF, SNRPG, SNU13, SOX11, SOX4, SQLE, SRI, SRM, SRP14, SRP19, SRP54, SRSF1, SRSF2, SRSF9, STAG2, STARD7, STOML2, STRAP, SUB1, SUCLG1, SUMO1, SUMO3, SUPT16H, SYNCRIP,
TARS1, TECR, TFRC, TIMM13, TIMM17B, TKT, TMEM147, TMSB10, TOMM20, TOMM22, TOP1, TPI1, TPM4, TRA2B, TRAP1, TRIP13, TUBA1A, TUBB3, TUBB4B, TUBG1, TUFM, TXN, TXNL4A, U2AF1, UBA2,
UBE2D3, UBE2E1, UNG, UQCR11, UQCRC1, UQCRFS1, UQCRQ, UXT, VCAN, VCP, VPS4A, VTI1B, XPO1, XRCC5, XRCC6, YBX1, ZNF146, ZNF207
